Set: HSD3B1
Species: Homo sapiens
Database: Harmonizome dataset LINCS L1000 CMAP CRISPR Knockout Consensus Signatures
Link: https://ncbi.nlm.nih.gov/gene/3283
Set type: gene perturbation
Association: gene-gene associations by differential expression of gene A following perturbation of gene B
Measurement: gene expression by L1000 assay

Increased expression (250):
DNAJA3, IFI27, CXCL13, TSPAN8, SPRED2, HSPA1A, FIS1, TNFSF10, IFI44L, MX1, IRS2, LGALS3BP, PGGHG, ADO, OAS1, TGFBI, ERBB3, CXCL10, SHTN1, CTSH, MX2, TXLNA, EGR1, CD55, GPRC5A,
RGS1, SFTPA2, SFTPB, ISG15, BST2, TGM2, RELB, CTSE, CNPY3, AIM2, EGR2, CDH6, LAMC2, FN1, IFI6, S100A10, PFKP, IRF7, RNF128, LAMP3, PLAAT3, MXRA5, JCHAIN, TIPARP, ABCC3,
APOLD1, NRN1, CDH1, MET, TIMM17B, TNS3, ATF7IP, TSC22D1, GSPT2, JUNB, PRKCA, GZMK, TTC17, FXYD3, LEF1, SERPINA1, TACSTD2, CFB, XPO7, ANOS1, SP110, LAMA3, IFIT1, GNAS, KRT18,
CXCL2, MSLN, PMEPA1, MAOB, MBNL2, PIEZO2, ELOVL5, INPP4B, TBX3, PSMB8, STAT1, SERINC5, HERC6, ODC1, CEACAM6, BHLHE41, HOMER2, FOSB, GTF2H2B, CEMIP, DNAJA1, ATP9A, FKBP11, EPS8, EGFL6,
TNFRSF10B, OAS3, GZMA, MPHOSPH8, TM4SF1, PARP12, DYNLL1, FOSL2, OAS2, HSP90B1, ST3GAL5, ISG20, DNAJB2, MYOF, TMPRSS2, C3, MIA, DUSP5, HSPH1, ADAMTS1, YME1L1, PDGFC, ITGAV, IL6ST, GPATCH8,
BECN1, ITGA3, SELL, MICAL2, MAN2A1, BAZ2B, RETREG1, DDX17, GOLGB1, RSAD2, USP18, LBH, APOL1, SCEL, HOPX, QPCT, ASNS, PARP4, TASP1, PTGDS, CX3CR1, IRF9, IGF1R, NEK9, CD3D,
MARF1, IFI16, ATF3, C1S, WDR45, TJP2, RPS6KA3, OGA, SPOCK2, VAMP8, ABHD4, CHPT1, NEK7, GANAB, HSP90AA1, IFIH1, GAB2, SLC2A1, MAF, KRT17, FA2H, LYST, WARS1, UBR4, TRIB2,
VGLL4, PPARG, TRIP12, GSAP, NEDD9, NBR1, LCK, BAG3, YIPF6, SPATS2L, SLCO2B1, BIK, SLC4A4, FAM30A, TMEM176B, ADIRF, IFIT3, LIF, SIK1, APLP2, MCL1, SLC39A14, HSPA12A, CREBL2, SULT1C2,
PICALM, ADGRG6, SLA, ALG13, DDX5, RALB, ESF1, TLK2, ZMYM2, TNFSF4, CD3E, SEMA4D, ADAM10, OGT, CYP4B1, JAK2, PSAP, PRSS23, PTER, RBM47, PPP1R15A, NCOA4, WAC, BTN3A3, TAGLN2,
HMGCS1, MNDA, GABARAPL1, AVPI1, LRP4, IL1RN, CHMP7, RSRP1, WAPL, NAV2, RANBP2, NR4A1, KLK2, IGF2BP2, HSPA8, TARP, GATA6, BTN3A2, RBM5, LGALS8, CDK19, CD93, ADGRG2, SGPL1, MYO1C

Decreased expression (250):
TNNT1, S100A8, S100A9, HS2ST1, RTN2, GAS1, SCGB2A1, DLK1, IDH2, SFRP1, EREG, MB, CRISP3, CXCL12, KRT23, NUDT9, PROM1, TPBG, CFD, ACTA1, CRABP2, GABRP, CDC20, SSBP2, PLK1,
TGFB1, FHL1, TMEM158, MYH2, PDGFRA, DES, NTS, TRPS1, SDC2, EHHADH, MDFIC, TIMM22, PDLIM3, TNNI2, MYL2, DGKZ, ESR1, MAD2L1, AURKB, RTN3, PAFAH1B3, XYLT1, TNNI1, ZDHHC13, PDLIM7,
METRN, SAP30, KLHL41, CHAC1, LMNB1, TAGLN, ASRGL1, GINS2, EPHX1, BIRC5, SNCA, NFATC3, TK1, OIP5, CA12, GPM6A, TMSB15A, MUC16, MYL1, BLNK, SST, CNN1, WASF1, MNAT1, SUPV3L1,
H1-2, CLU, PEG3, IMPA2, IRX5, LYVE1, MGLL, POLR2I, SCGB1D2, PDE2A, LYZ, ACTG2, SLC2A4RG, TRIP13, OSR2, PPP1R1A, TMT1A, PAFAH1B1, FLNA, CNR1, HSPB1, HADHA, SLN, NR2F1, OLFM1,
COL1A2, DSCC1, MFAP5, LRRC17, ISYNA1, QPRT, CKM, PBX1, PDGFRL, TPM2, AKR1B1, PID1, PIMREG, PRR7, FASN, SPC25, PDP1, TFF3, CLDN3, PRKAR2B, F3, BSG, MYOT, CYTL1, LCN2,
NFASC, NEK2, S100A7, VASP, CHST1, MYL11, CYP1B1, ENO3, ADCY2, UCP2, FTO, DCXR, H2AZ1, SLC38A1, PCOLCE2, RAD51, EMP3, AP3S1, COMMD8, EEF1A2, ITGB3BP, DNMT3B, GAMT, TOB1, CSRP3,
HNRNPA0, YKT6, PDLIM5, EFHC2, LEFTY1, TUBA4A, SMARCB1, CERK, TSPAN12, MT1X, TPM3, FLNC, ANO3, CA3, RAD51AP1, RRAGD, RRM2, COL3A1, PYGM, CNOT3, GPSM2, KIF11, TXNDC9, ESPL1, CRYM,
FZD2, U2AF1, PRKACB, MAN1A1, TUBA1A, LMNB2, GRB14, CLEC2B, GHR, GBE1, TCF21, KRT15, TNNC2, PSMB3, IL1R1, NHERF1, IQCE, CALB1, NRXN2, PDE4A, MBOAT2, TTN, VTCN1, SRGN, HNRNPL,
TMEM231, RPA3, FSD1, CRIP2, CUEDC1, CASP2, GBA3, PDGFD, NRGN, PODXL, ZIC1, PCP4, TCL1A, DLGAP5, EFHD2, MYBL2, VEGFB, POGLUT2, SMARCD3, TJP3, CLCA2, SCGB2A2, SIX2, CITED2, MMP3,
MCTP1, PPP1CB, ZNF423, DUSP11, TECR, CAV1, KIFC1, UQCRC1, CDCA4, LDB3, ZNF329, C14orf132, CDT1, CIRBP, NRTN, EIF4EBP1, DHCR7, ENY2, RIMBP2, PCSK1, CAMP, KDELR1, PRR4, PLIN3, VPS72
